# Down-regulated Genes In Cerebellum Of 6 Mon HD Q175 Mice Vs Q20 GSE73468

Organism: Homo sapiens
Source: Enrichr library HDSigDB Human 2021
Set type: gene signatures collected for Huntington's disease research
Resource: https://www.hdinhd.org/

Genes (1303):
A2M, A3GALT2, ABAT, ABCA6, ABCC12, ABCC8, ABCC9, ABHD10, ABHD12, ABHD14B, ABHD3, ABHD4, ABR, ACAN, ACBD5, ACER2, ACLY, ACO2, ACRBP, ACSF2, ACSL6, ACSS2, ADAM19, ADAM23, ADAM8,
ADAMTS10, ADAMTS4, ADAMTS9, ADAMTSL4, ADAT1, ADCY1, ADCY2, ADCY7, ADGRE1, ADGRE2, ADGRE5, ADGRF4, ADGRF5, ADGRL2, ADGRL4, ADPGK, AGBL2, AGT, AHCYL1, AHNAK, AIFM3, AK4, AK4P3, AK5, AKAP7,
AKAP8, AKTIP, ALDH1A1, ALDH5A1, ALDH6A1, ALDOC, ALKBH5, ALS2CL, AMER1, AMIGO1, AMIGO3, AMY1A, AMY1B, AMY1C, AMY2A, AMY2B, ANKLE2, ANKRD17, ANKRD33B, ANKRD34A, ANKRD53, ANKRD55, ANO4, AP1G2, AP3S2,
APBB2, APLN, APOLD1, APPL2, AQP4, AQP5, AQP6, ARAF, ARHGAP20, ARHGAP26, ARHGAP32, ARHGEF37, ARHGEF39, ARHGEF6, ARL5A, ARL5B, ARMH4, ARRB1, ARRDC3, ARSG, ASAH2, ASAP1, ASNSD1, ASPA, ASPNAT,
ASPRV1, ASRGL1, ATF7, ATL2, ATP1A2, ATP1A3, ATP1B1, ATP1B2, ATP1B3, ATP2A2, ATXN1, ATXN3, AVIL, BAZ2A, BCAT1, BCL11B, BMF, BMP1, BMP2K, BNIPL, BSG, BTBD3, BTG1, BUB1B, C1QTNF1,
C4A, C4B, C4B_2, CA2, CA4, CA9, CABP2, CABP7, CACNA1S, CACNB2, CALB1, CAMK1D, CAMK2A, CAMK4, CAMKK1, CAMKK2, CAPNS1, CAPNS2, CARNS1, CBFB, CBLN1, CBLN2, CBLN3, CBX5, CCDC127,
CCDC148, CCDC169, CCDC190, CCDC191, CCDC3, CCDC47, CCDC63, CCDC85A, CCDC91, CCER2, CCKBR, CCNG2, CCNT1, CCP110, CD300A, CD300C, CD300LB, CD300LD, CD300LF, CD302, CD38, CD44, CD81, CDC42EP2, CDC42SE1,
CDC50A, CDC50CP, CDIP1, CDK14, CDK16, CDK19, CDK7, CDR1, CEP72, CEP76, CEP83, CEP95, CERCAM, CES2, CFAP157, CFAP251, CFAP36, CFAP53, CFAP74, CFL1, CFL2, CGNL1, CHASERR, CHIA, CHN1,
CHN2, CHPT1, CHRM2, CHRNA3, CHRNA4, CHRNB2, CHRNB4, CHST11, CKMT1A, CKMT1B, CLCN1, CLDN11, CLDND1, CLEC16A, CLIP4, CLMN, CLSTN2, CLU, CLVS2, CMKLR1, CNIH2, CNKSR2, CNNM4, CNPY1, CNR1,
CNTF, CNTN3, CNTNAP5, COL11A1, COL15A1, COL20A1, COL24A1, COL27A1, COLQ, COPA, COPG1, COPS2, CORO6, CPD, CPEB1, CPEB4, CPLX2, CPNE3, CPNE6, CPNE8, CPSF6, CPT1B, CREB3L2, CREBRF, CREG1,
CRHR1, CRIPT, CRTC2, CRYAB, CS, CSDE1, CSF1R, CSRP1, CTDSPL2, CTHRC1, CTSB, CTXN1, CTXND1, CYP3A43, CYP3A5, CYP51A1, CYSTM1, CYTH3, DAAM2, DBNDD2, DEGS1, DENND2B, DENND2D, DES, DESI1,
DFFA, DHCR24, DHRS11, DHX9, DMBX1, DMTF1, DNA2, DNAH10, DNAH11, DNAI2, DNAI7, DNAJC18, DNAJC2, DNASE2, DNER, DNHD1, DNM1, DOCK5, DPH6, DPP6, DPYSL2, DSCAM, DUSP1, DUSP12, DUSP5,
DYNC1LI2, DYNLT1, DZANK1, E2F6, EBF1, EBF3, ECM1, EDEM2, EDIL3, EDNRB, EFCAB14, EFEMP1, EFHD1, EFNA3, EFNB3, EGFL7, EGFL8, EIF1AX, EIF1AY, EIF3J, EIF5A2, ELAPOR1, ELAPOR2, ELAVL1, ELK4,
ELOVL1, ELOVL5, EME2, ENDOD1, ENO2, ENTPD4, ENTPD7, EOMES, EPB41L1, EPB42, EPHA1, EPHA2, EPHA4, EPHA5, EPHX2, EPN3, ERBB3, ERBIN, ERMN, ERMP1, ESRRG, ESYT3, ETFRF1, ETNPPL, ETS1,
EVX2, EXTL1, EYA2, F2R, FA2H, FAAP20, FADS1, FADS6, FAM117A, FAM131A, FAM131B, FAM161B, FAM221B, FASTKD5, FAT2, FBLN2, FBLN5, FBXL22, FBXO33, FBXO40, FCHO2, FCHSD1, FDFT1, FENDRR, FERMT2,
FEZ1, FGD3, FGF1, FGF11, FGF12, FGFR1OP2, FGFR2, FHIP1B, FIGN, FITM2, FKTN, FLI1, FMN1, FNBP1, FNDC5, FNIP2, FOSL2, FOXJ2, FOXP2, FPGT, FPR1, FRMD5, FRMPD3, FTH1, FUBP1,
FUNDC1, FXYD3, FYCO1, GAB2, GAB4, GABPB2, GABRA5, GABRG1, GAD1, GAD2, GALNT15, GALNT16, GAMT, GANAB, GANC, GAS7, GATM, GCLM, GCNT1, GCOM1, GDF10, GDF11, GDPD2, GDPD3, GFOD1,
GFRA2, GFY, GGACT, GGNBP1, GHITM, GID4, GIN1, GINS2, GJA1, GJC3, GLA, GLI3, GLRA1, GLRB, GLS2, GLUL, GMPPA, GMPS, GNAL, GNL3, GNPDA2, GP1BA, GPATCH4, GPLD1, GPR37,
GPR75, GPRC5B, GPRC5C, GPX3, GRAMD1B, GRAMD2B, GRIA3, GRID2, GRIK4, GRINA, GRIPAP1, GRK3, GRM4, GRM7, GSDME, GSG1L, GSTM1, GSTM2, GSTM5, GUCY1A1, GYG1, HAPLN1, HAPLN4, HAS3, HBEGF,
HDLBP, HEG1, HEPACAM, HEXD, HIPK4, HLCS, HLF, HMBOX1, HMGB1, HMOX2, HNRNPA3, HNRNPF, HPN, HPX, HR, HRH1, HS3ST2, HSD3B7, HSP90AA1, HSP90AA4P, HSP90AB1, HSP90AB3P, HSP90B1, HSP90B2P, HSPA12A,
HSPA4L, HSPA9, HTT, IARS1, ICOSLG, ID2, IFT140, IFT80, IGF1, IGF2R, IGFBP5, IGHM, IGSF11, IKBKE, IL20RB, IL33, IL6ST, INA, INPP5J, INSIG1, INTS7, IQCC, IQCK, IQSEC3, IRF2BP2,
IRGQ, ITGAL, ITGB7, ITGB8, ITIH3, ITIH5, ITPKB, JADE2, JAML, JHY, JPH4, KBTBD3, KCNA1, KCNA6, KCNC1, KCNC2, KCNC3, KCND2, KCNG4, KCNH3, KCNH7, KCNIP1, KCNIP4, KCNJ10, KCNK13,
KCNQ2, KCTD9, KHNYN, KIAA0319L, KIAA0513, KIAA0930, KIAA1191, KIAA1217, KIAA1671, KIF5B, KLF10, KLHL4, KLK6, KMT5A, KNOP1, KNSTRN, KRT26, KTN1, LAMP1, LAMP2, LAMP5, LAPTM4B, LARP1, LARS2, LATS1,
LCN2, LCP1, LDB3, LDLRAP1, LENEP, LGALS4, LHPP, LIMD2, LIN7C, LINC02210-CRHR1, LITAF, LIX1, LMO3, LPGAT1, LRFN5, LRP4, LRRC17, LRRC55, LRRC58, LRRC74B, LRRC8C, LRRFIP1, LRRTM4, LRTM3, LRTOMT,
LURAP1, LY6G6E, LYRM7, MAG, MAGT1, MAL, MAMDC2, MAMSTR, MANEA, MAP3K20, MAP4, MAP7D2, MAPK12, MAPKAPK3, MARVELD2, MAST4, MBLAC2, MBNL1, MBNL2, MBP, MCAM, MCF2, MCL1, MCM4, MDGA2,
ME1, MEF2A, MEGF11, MEIS2, MFAP1, MFAP3L, MFSD2B, MGAT5, MICALL1, MIEF1, MIMS2, MIR100HG, MKRN2OS, MKRN3, MLEC, MMACHC, MMD2, MMP17, MOB1B, MOB3B, MOBP, MORN1, MPHOSPH9, MPPED1, MPZL3,
MRM1, MRPL19, MRPL48, MSANTD1, MSANTD3-TMEFF1, MSH5, MSL1, MSL2, MSLNL, MSMO1, MT-ATP6, MT-ATP8, MT-CO1, MT-CO3, MT-CYB, MT-ND1, MT-ND2, MT-ND4, MT-ND4L, MT-ND5, MT-ND6, MTFR1, MTTP, MTX2, MUC3A,
MUC3B, MUC6, MVP, MYBPC3, MYO15A, MYO1A, MYO1D, MYO1E, MYRF, MYZAP, NAA15, NAB1, NAB2, NACC2, NADK2, NAF1, NAPA, NAT8, NAT8B, NCS1, NDOR1, NDRG1, NDRG2, NDRG3, NDST4,
NEB, NEBL, NECAB2, NEFH, NEFL, NEFM, NELL1, NEMP1, NEU2, NEUROD1, NEXN, NFASC, NFAT5, NFE2L1, NGEF, NIBAN3, NID1, NIPAL4, NKIRAS1, NLGN3, NLRC3, NME1, NMRAL1, NOS1, NPAS4,
NPC1L1, NR1D1, NR4A1, NR4A2, NRAS, NRBP2, NREP, NRG1, NRK, NRSN2, NRXN3, NSDHL, NSG1, NTRK2, NTS, NTSR2, NUDT12, NUDT8, NUFIP2, NUMB, NUSAP1, NUTF2, NXPH1, NXPH4, NXT2,
OACYLP, OCEL1, ODC1, ODF2, OGA, OGDH, OGDHL, OLFM1, OMG, OPCML, OSCP1, OSTF1, OTUD4, OVGP1, P2RX5, PACSIN2, PADI2, PAGR1, PALM2AKAP2, PAN2, PAPPA, PAPSS2, PAQR6, PAQR7, PCBP2,
PCMTD2, PCNA, PCP4, PCP4L1, PCYT2, PDCD6IP, PDCD7, PDE2A, PDE8A, PDGFD, PDIA4, PDK2, PDLIM2, PDP1, PEA15, PEAK1, PECAM1, PEDS1, PEDS1-UBE2V1, PERM1, PEX5L, PFKFB3, PFKM, PHACTR2, PHLDA3,
PHOSPHO2, PHYHIPL, PIDD1, PIGG, PIGM, PIGQ, PIK3C2B, PIK3R3, PITPNC1, PIWIL2, PKD2L1, PLA2G3, PLA2G7, PLBD2, PLCB3, PLCB4, PLCD4, PLD2, PLEKHA7, PLEKHB1, PLEKHD1, PLEKHF1, PLEKHG4, PLEKHH1, PLEKHO1,
PLK5, PLLP, PLP1, PLPPR5, PLS1, PLVAP, PLXDC1, PLXNA4, PM20D1, PMP22, PNKD, PNMA2, PNPLA3, PNRC2, PODXL, POGK, POLR2M, PORCN, POU3F2, PPIG, PPIP5K1, PPM1F, PPP1CC, PPP1R15A, PPP1R17,
PPP1R1B, PPP1R3C, PPP1R7, PPP2R5D, PPT1, PRAM1, PRDM7, PRDM9, PRDX6, PRELID3A, PRICKLE2, PRKACA, PRKAG2, PRKCD, PRMT8, PROKR2, PROM2, PRPF38B, PRR14L, PRR18, PRRG1, PRRT2, PRRX1, PRSS35, PRUNE2,
PRXL2A, PSD2, PSMD10, PTGES3, PTGS2, PTP4A1, PTPN22, PTPN5, PTPRH, PTPRM, PTTG1IP, PVALB, PVR, PYGO1, QDPR, QKI, RAB11FIP5, RAB37, RALA, RAPGEF5, RASAL1, RASD2, RASGRF2, RASGRP3, RASL11B,
RASSF4, RBIS, RBM4, RBM4B, RBMS3, RBPJ, RCAN2, RCBTB1, REEP2, REEP4, REEP6, RELT, REPS1, RET, RFK, RFLNB, RFX4, RGL1, RGS16, RGS4, RHO, RHOA, RHOBTB3, RHOG, RHOQ,
RIC3, RIMKLB, RIMS4, RIN1, RMI2, RMRP, RNF123, RNF13, RNF149, RNF157, RNF4, RNPC3, RNY1, ROBO4, RORB, RORC, RPN2, RPPH1, RPS12, RPS6KA2, RPUSD2, RSKR, RSPH10B, RSPH10B2, RTN4,
RUFY2, S1PR1, SAMD1, SAPCD1, SAXO2, SBK3, SCD, SCG2, SCN4B, SCOC, SDC1, SEL1L, SELENOI, SELENOP, SEMA4A, SEMA7A, SENP2, SEPTIN11, SEPTIN2, SEPTIN3, SEPTIN5, SEPTIN6, SEPTIN7, SERPINB1, SERPIND1,
SERPINE2, SERPINF1, SETDB1, SEZ6L2, SFSWAP, SFXN5, SH2D4B, SH3GL2, SH3GL3, SH3PXD2A, SH3PXD2B, SHCBP1L, SHISA6, SHISA7, SHISAL1, SHKBP1, SHROOM2, SIDT2, SIK1, SILC1, SIPA1L1, SIRPA, SIRPB1, SIRPG, SLAIN1,
SLC12A2, SLC14A1, SLC16A1, SLC16A10, SLC16A11, SLC17A6, SLC17A9, SLC1A2, SLC20A1, SLC24A2, SLC25A23, SLC25A25, SLC25A37, SLC25A42, SLC25A46, SLC27A2, SLC29A1, SLC29A3, SLC2A14, SLC2A3, SLC33A1, SLC35E2A, SLC35E2B, SLC35F1, SLC38A1,
SLC38A12, SLC38A2, SLC39A12, SLC39A2, SLC41A1, SLC44A1, SLC46A1, SLC48A1, SLC4A10, SLC4A4, SLC4A8, SLC5A5, SLC66A1, SLC6A11, SLC6A17, SLC6A2, SLC6A5, SLC6A6, SLC6A8, SLC6A9, SLC71A1, SMARCD3, SMCO3, SMG7, SMIM17,
SMO, SMPX, SMYD1, SNAP25, SNAP29, SNRK, SNTG1, SNX33, SOAT1, SOCS4, SORBS3, SORCS2, SORCS3, SORT1, SP1, SP4, SPACA6, SPARC, SPARCL1, SPCS2, SPIDR, SPIRE1, SPNS2, SPOCK3, SPRY3,
SPTY2D1, SPX, SQLE, SRCIN1, SRGAP1, SRGAP2, SRL, SRPK3, SRPRA, SRPX2, SRSF1, SRXN1, SSR1, ST3GAL1, ST3GAL5, ST6GAL1, ST8SIA1, ST8SIA2, ST8SIA4, ST8SIA5, STAC, STAC2, STAC3, STAP2, STAR,
STAT2, STEAP2, STK35, STMN1, STRIP2, STT3A, STUM, STX1B, STXBP6, SUCLA2, SUSD2, SV2C, SVEP1, SYNE4, SYNM, SYNPO, SYPL1, SYPL2, SYT12, SYT7, TAF7, TAFA1, TAFA2, TAGLN2, TBC1D5,
TBL1XR1, TBL2, TBP, TBX6, TCAP, TCF7, TEC, TECR, TEKT5, TENM4, TENT5A, TEX2, TF, TGFBR1, TGM7, TGOLN2, THPO, THSD7A, THY1, TIMP4, TJP1, TLDC2, TLR3, TM6SF1, TM6SF2,
TMBIM1, TMC4, TMC7, TMCC3, TMED5, TMEFF1, TMEM123, TMEM126B, TMEM127, TMEM130, TMEM135, TMEM141, TMEM150C, TMEM151B, TMEM170B, TMEM178B, TMEM179, TMEM229A, TMEM231, TMEM236, TMEM250, TMEM252, TMEM255A, TMEM263, TMEM41B,
TMEM47, TMEM62, TMEM63A, TMEM91, TMOD3, TMOD4, TMPO, TMTC1, TNFAIP6, TNFRSF21, TNFSF12, TNFSF12-TNFSF13, TNFSF13, TOB1, TOMM34, TOMT, TOX2, TP53INP2, TP73, TPCN1, TPP1, TPPP, TPRKB, TRABD2B, TRAM1,
TRIM16, TRIM16L, TRIM2, TRIM39, TRIM59, TRMT2A, TSHZ2, TSLIG1, TSPAN11, TSPAN18, TSPAN2, TSPYL2, TSSK5P, TTC12, TTC16, TTC39B, TTC8, TTI2, TTLL3, TTLL4, TTLL5, TTLL7, TTYH1, TTYH2, TUBA4A,
TUBA8, TUBB4A, TUBG1, TUFM, TWSG1, TYRO3, UBAP1L, UBE2D1, UBE2Q2, UBE2R2, UBE2V2, UBE4A, UBFD1, UFM1, UGT8, UHMK1, UNC13D, UNC5D, UNKL, UPF2, UPF3B, USH1G, USP28, USP8, UTP14A,
UTP14C, VAMP1, VAMP7, VCL, VIPR2, VPS26B, VSNL1, VSTM5, VWA5A, VWA7, VWC2L, WASHC2A, WASHC2C, WIPF3, WNK1, WNT2B, WWTR1, XK, YBX2, YPEL2, YTHDC2, YTHDF1, YWHAH, YWHAZ, ZBED4,
ZBTB18, ZBTB44, ZCWPW1, ZDHHC6, ZEB2, ZFAND4, ZFHX3, ZFP36L1, ZFP36L2, ZFP91, ZGLP1, ZKSCAN3, ZKSCAN4, ZKSCAN8, ZMAT4, ZNF136, ZNF266, ZNF280B, ZNF333, ZNF446, ZNF467, ZNF561, ZNF562, ZNF597, ZNF652,
ZNF687, ZNF706, ZNF750

Study: GSE73468
